Organism: Homo sapiens
Source: Enrichr library Diabetes Perturbations GEO 2022
Set type: genes differentially expressed in disease samples or models against controls
Resource: https://appyters.maayanlab.cloud/#/Gene_Expression_T2D_Signatures

Up-regulated or higher (168):
LIPK, UNC93A, SFRP5, AADACL2, NHLH2, PLA2G7, RNF225, LCE1C, SELE, PRRT1, CRCT1, LCE2C, SERPINA9, SRY, KRT75, LCE3E, ATG9B, LCE1B, TRIM10, AWAT2, FEZF2, IL31RA, IL36G, GPR19, SP8,
SERPINB7, CDH22, BCL2L10, FZD2, MOGAT1, AADACL3, RUMY1, TPSG1, MTCL3, LILRB3, LCE1A, VAX1, IL37, COMP, LELP1, MKX, ROS1, S100A9, ASPRV1, LCE2B, DYDC1, P2RY10, GABRQ, EGFL6, HLA-DRB3,
LCE3D, LCE1D, DDC, ACSBG1, EDN2, OTOP2, IL36RN, CIDEA, PSAPL1, RERGL, FREM2, POU3F1, CCL23, SEZ6L, TNFSF11, IL1A, SPRR1B, SLC15A1, RGS9BP, TMEM191B, KRT28, S100A7, CATSPER1, OR2H2, PM20D1,
RUMY4, KRT37, KRT79, WFDC5, CNGA4, SPRR2E, DAZ2, BCHE, GP1BB, AADAC, SLC22A31, HORMAD1, PRSS35, FADS2, ART1, SERPINB12, CXCR1, LCE2A, WNT16, ACTC1, WNT7B, SCTR, OR10W1, IGFBP3, ATP8A2,
LCE2D, DMBT1, SYT1, SSTR1, GPC5, RNF103-CHMP3, LGALS7B, NEFL, DAZ4, PTPRCAP, OR9I1, OVOL3, FOXJ1, TMT1B, AGT, SDR9C7, ZYG11A, OOEP, HES5, GABRG2, RPS4Y1, PKLR, C9, S100G, UTY,
KLRF2, SPSB4, DAZ1, NLRP10, KRT25, PRSS1, PNLDC1, LGR5, GSTT2, CST6, FGF18, UGT1A5, LIPM, PHLDA2, RIMBP3B, ELOVL3, NFE2, TRIM55, PABPN1L, FAM209B, LY6G6F, DPEP1, FGFBP1, XPNPEP2, HAO2,
TRAT1, IL1RN, SPRR1A, PLEKHG7, PRSS3, KIAA0408, DHRS9, LHX2, CALML3, FRG2B, CD1E, SLC22A8, MBOAT4, KPNA7, HLA-DQA2, APOC1, LCE1E, POMC

Gene set: GSE143735 Skin-FtUlcerNoHeal Hs DiabetFarm
Study: GSE143735
